Organism: Homo sapiens
Source: CM4AI KOLF21J CRISPRi Gene Perturbation Atlas, Harmonizome

Up-regulated genes (285):
C6orf118, MOGAT1, ZFP3, PGAM2, NME8, TGM6, ZFP92, CYP26B1, SLC22A15, GYS2, HSD3B2, URGCP, AIFM2, FBP1, FERMT3, B3GAT3, ZNF91, SLC46A2, PPWD1, TNC, ICAM2, PDE12, ABCA4, TGFB1, DPP10,
SPRED1, RAD23A, FAIM2, FGF14, PXDNL, IDO2, L3MBTL2, NPR3, TREML2, WFDC10A, ZBTB12, TNFSF4, ST8SIA4, IL9R, PAX6, MCM3AP, GPR179, MT1F, EBF3, ELFN1, CNTFR, PLK2, ITIH6, ART1, ZNF804B,
NARS2, MANSC4, CALR3, LPO, CACNA2D4, FAM149B1, POU5F1B, INSR, NCKAP5, DPP9, DAW1, SOST, SMIM24, KCNA6, H2BK1, IHH, GPR35, CPNE5, AQP4, KLF9, PPP1R3C, ZNF396, HORMAD2, PCDHGB4, JHY,
GRIK3, KRT17, MYH9, NXPE1, TINCR, PPP1R3A, PIK3C2G, ARRB1, MFNG, ANG, CXCR2, PODNL1, ZNF138, PKD2L1, OR52N2, PIGG, TAL2, PCDHAC1, RTBDN, LGALS7B, NGEF, TMEM100, TSPAN16, ACVR1C, HTR1A,
SLC52A1, TF, ZNF532, GBP7, CHRNA10, AP5B1, TNFSF9, SDAD1, MPL, CCDC88C, ZNF436, TMPRSS11D, CHRNA1, ANGPTL8, COL19A1, NPPA, PASD1, COL6A6, SPMIP10, BDKRB2, MT1M, PROK2, FAM177B, WNT4, PEAK1,
DUSP10, RDH11, RBM46, EZHIP, HMX2, MDC1, LRBA, PCSK5, DCAF12L2, PLVAP, ADGRF5, KHDC3L, SHOX2, FMO1, GSG1, INSL3, DDIT3, CBLIF, VSIG10L2, C6orf58, BICDL2, SPPL2B, JAML, AEBP2, ZNF843,
CMTM5, BSX, DMXL1, KCNK9, IL5RA, CDIPT, CABCOCO1, GNGT2, TTC34, CNTD1, BMP1, UGT1A8, LOC112694756, GRIN3A, SERPINE3, ELAVL3, CD53, ZBBX, POMC, P2RY13, GBA3, PGF, HS3ST6, GLRB, NR1I2,
PCDHGB7, IGIP, ITGB3, NEK9, TMEM215, GINS2, C2CD2L, SV2B, CCR9, ABCG4, BPIFC, GNAT2, ULBP3, PRB3, LCAT, MYOM3, UNC5A, OR2AG2, BTNL2, CDH10, CCER2, C8A, TOM1, BMPER, VSTM2L,
CXCL13, ATG9B, PLIN4, KRTAP5-2, DERPC, ANO5, GTSF1, CCNA1, SLC5A9, CLDN14, PRSS33, ERVV-1, CYP3A7, GBX1, RSPO3, BRDT, SEC14L6, KCNK10, AADACL4, CCNI2, HRG, CD200R1, CFAP61, MROH5, BSND,
DEPDC7, NPIPA9, SCUBE3, MEF2D, ZNF398, IRX3, ALPK2, RPA4, ZFP42, FABP12, TTLL9, TTLL2, QRFP, GPR82, MMP12, ANKIB1, AACS, OSBPL11, PCSK1, LAMP3, F10, GJA9, EDN1, POPDC2, FOXN4,
SHC4, C1orf226, MMP28, AOC3, EFCC1, PHF24, DENND11, RNF113B, ADAP1, DLD, PRSS57, BBS9, APOBEC4, LMAN2L, SVIL, VWA3A, SYCP2, SMIM45, DPF3, CPHXL, C5AR2, ANKRD7, ITGA3, VPREB3, ALOX15B,
CLNK, MAPK11, SLC12A4, PROZ, E2F8, AMDHD1, RASSF6, ASCL3, ABTB1, CENPK

Silenced gene: PCLAF
